CPC003 PC3 24H-vincristine sulfate-10.0
Homo sapiens, Enrichr library LINCS L1000 Chem Pert

Set type: genes differentially expressed after treatment with a drug or compound
Resource: https://clue.io/

Up-regulated or higher (31):
- ABHD4 (abhydrolase domain containing 4, N-acyl phospholipase B)
- ALDH3A2 (aldehyde dehydrogenase 3 family member A2)
- ANGEL2 (angel homolog 2)
- ANXA11 (annexin A11)
- ARL2BP (ARF like GTPase 2 binding protein)
- ATG4A (autophagy related 4A cysteine peptidase)
- ATP2B1 (ATPase plasma membrane Ca2+ transporting 1)
- BCLAF1 (BCL2 associated transcription factor 1)
- CEP104 (centrosomal protein 104)
- CHD7 (chromodomain helicase DNA binding protein 7)
- CLDN7 (claudin 7)
- CORO1A (coronin 1A)
- CUL9 (cullin 9)
- CYP2R1 (cytochrome P450 family 2 subfamily R member 1)
- DPT (dermatopontin)
- EI24 (EI24 autophagy associated transmembrane protein)
- EMC7 (ER membrane protein complex subunit 7)
- EPHX2 (epoxide hydrolase 2)
- ERG (ETS transcription factor ERG)
- GUCY1A1 (guanylate cyclase 1 soluble subunit alpha 1)
- HEY1 (hes related family bHLH transcription factor with YRPW motif 1)
- IDH3B (isocitrate dehydrogenase (NAD(+)) 3 non-catalytic subunit beta)
- IDS (iduronate 2-sulfatase)
- KCNC3 (potassium voltage-gated channel subfamily C member 3)
- LOX (lysyl oxidase)
- LRP2 (LDL receptor related protein 2)
- NABP1 (nucleic acid binding protein 1)
- PIGB (phosphatidylinositol glycan anchor biosynthesis class B)
- PLPP1 (phospholipid phosphatase 1)
- TBXA2R (thromboxane A2 receptor)
- UBE2C (ubiquitin conjugating enzyme E2 C)

Down-regulated or lower (44):
FMR1 NPRL3 CASP10 MYL9 HFE NUS1P3 KIF14 AKR1C1 C7 ANK1 CHRNA4 FXYD3 CNOT4 HDAC6 TM9SF3 GGA3 PSMA7 BABAM2 FOLH1 ATXN7L1 CES3 CEP97 SOS2 TRAM2 DUSP3
CDX1 NRSN2 SYPL1 DDX3X EIF4EBP1 CLN3 DNMBP RECK EP300 CD81 ANKRD12 CA4 CASKIN2 DNASE2 FBXO11 MAPKAPK2 AMD1 BLK ASIC3
